Gene set: CPC015 MCF7 24H-arcyriaflavin a-10.0
Species: Homo sapiens
Database: Enrichr library LINCS L1000 Chem Pert
Set type: genes differentially expressed after treatment with a drug or compound
Resource: https://clue.io/

Up-regulated or higher (23):
- NOC2L (NOC2 like nucleolar associated transcriptional repressor)
- ZNF821 (zinc finger protein 821)
- LOC100170939
- PECR (peroxisomal trans-2-enoyl-CoA reductase)
- BNC2 (basonuclin zinc finger protein 2)
- PTK2B (protein tyrosine kinase 2 beta)
- PROS1 (protein S)
- NPRL2 (NPR2 like, GATOR1 complex subunit)
- CLDN7 (claudin 7)
- USP14 (ubiquitin specific peptidase 14)
- KCND3 (potassium voltage-gated channel subfamily D member 3)
- FDFT1 (farnesyl-diphosphate farnesyltransferase 1)
- CD47 (CD47 molecule)
- RPAP1 (RNA polymerase II associated protein 1)
- AMDHD2 (amidohydrolase domain containing 2)
- ADH5 (alcohol dehydrogenase 5 (class III), chi polypeptide)
- AKR7A2 (aldo-keto reductase family 7 member A2)
- METTL4 (methyltransferase 4, N6-adenosine)
- BAG4 (BAG cochaperone 4)
- MISP (mitotic spindle positioning)
- CDC20 (cell division cycle 20)
- B3GALT1 (beta-1,3-galactosyltransferase 1)
- TP53BP1 (tumor protein p53 binding protein 1)

Down-regulated or lower (14):
AMD1, APLNR, APOA1, ARSD, BRD3OS, DNAJA2, EFCAB11, EIF2B3, HTR2C, IGFBP1, NPM3, NRG1, POP4, WASHC3
